Set: K562 SL-327 10NM 24H
Species: Homo sapiens
Database: Enrichr library Sciplex Drug Perturbation Signatures 2025
Set type: genes differentially expressed after treatment with a drug or compound
Resource: https://jaspar.elixir.no/

Up-regulated or higher (500):
MAML2, RPS3A, SLTM, IDE, PPP1R12B, IST1, SRSF4, POT1, PFKP, TET1, CELF1, CAB39, AKAP10, MAP3K5, ZDHHC14, ANP32B, NAA25, PCCA, DIAPH1, SATB2, UVRAG, STX18, NEMF, PTPN1, DYRK1A,
ROCK1, ITPR2, RILPL1, GON4L, PACS1, RALGAPA1, ANKHD1-EIF4EBP3, MROH1, SNRNP70, GOLGA4, SUCLG2, VPS13D, RNF216, MYO18B, BNIP3L, KCNH2, KHDC1, CYRIB, NBAS, MAGI3, SLCO2B1, AFDN, YY1AP1, GOLGA3, STAU1,
BRD10, ZSCAN9, ZC3H3, CPED1, PIK3C2A, DGKD, PSMD5, MAP3K2, SMAD3, SORBS1, GPC5, ZEB2, CCDC186, SOS2, DESI2, DMXL1, SMYD4, UBR1, ATOSA, PARP12, ZNF451, PPIP5K2, SNX6, FARS2, CA8,
ICE2, PPP6R3, CNOT2, RTTN, FNDC3B, ABCA3, AMMECR1, TBC1D23, ZCCHC7, PARD3B, SAMD4B, STAU2, PHF21A, LUC7L3, TMEM131L, CDYL, PCDHB16, DNAAF9, ABHD18, ABL2, TRAM2, KMT2C, ZNRF3, FARSB, SUMF1,
SETD2, PPIG, CEP57, CYBA, KDM3B, RPL23, TBC1D22A, MTREX, ST8SIA6, GLCCI1, GLS2, UBE2D2, CRADD, IRF2BPL, ATP11B, TAB2, SNX9, UBAP1, USP7, SENP6, POU2F1, BMP2K, TRMU, NR6A1, MAN1A1,
ZCCHC10, PCBD2, BLTP2, SYNGAP1, PTGER3, BPNT1, OSBP, ATL2, GALNT5, FBXL20, LUC7L, NGLY1, LRP12, AFF1, TFRC, ATP1A4, NFATC2IP, CEP70, EIF4E, SERPINA2, PKN2, PRP4K, SCAMP4, TXNDC11, METAP1,
YIPF4, PTPRB, PIGU, ZFAND3, PDLIM5, ACACA, TRPS1, SFMBT2, FTO, TXNDC9, OSBPL5, PRKCI, ZNF431, ANKRD13C, CCNT1, GSE1, SMIM44, FAM168A, AMN1, EPS15, CHSY1, PSMB5, PNPT1, NIBAN2, URB1,
NARS2, TEC, UBE2G1, SPECC1, DOCK9, CCAR1, TAF1D, ATP5F1A, SREK1, HMGCS1, CCNT2, PRC1, TTC17, MTOR, SCAND3, SEPTIN6, MIGA2, SRRM1, CFAP161, TMED3, MAST2, UBA6, RAB6A, MFSD2B, INTS9,
BTAF1, NPLOC4, TIAM2, FGF13, IP6K1, CSDE1, USP9X, SLC6A4, TNFRSF10A, KANSL1, ADGRB3, PPHLN1, ANK1, ATP2B1, ACIN1, NT5C2, CHKA, UBR2, FAM13B, SLC2A13, SLC30A9, HS3ST3A1, UGGT1, BZW2, TRIP11,
ARID3A, COP1, EIF3E, TFDP2, USP6NL, TSC22D4, BTNL9, IGF2BP1, TBC1D9B, SIK3, ELOF1, CWF19L2, FERMT3, BCL7A, BFAR, MCM3AP, GALNT2, SLC25A36, RALGAPA2, DNAJC1, SORT1, TFPI, MTPN, SCAF11, STRBP,
LSR, KSR1, UBN2, ADNP, FOXP1, KATNIP, RPL5, MRTFA, METTL15, PCSK9, AHCYL1, SOD2, UBE2E1, HILPDA, QRICH1, RERE, POLR3G, ARL8B, PPP2R2A, MBTD1, MCEE, LYN, EIF4G3, PLIN2, HIVEP1,
FKBP14, NLN, DENND4A, CCDC12, MAPKAPK3, TRRAP, TMEM165, XPO7, RAPGEF1, ZNF521, PAXBP1, IGF2BP3, SCN9A, BTBD7, RAB40C, PHACTR4, ELAPOR2, ZNF251, ANAPC10, NUP98, RAB3GAP1, CD2AP, KMT2A, ZFYVE9, CD58,
TOP3B, CEP85L, MED13, NDUFV1, HDLBP, STEAP1B, AKAP8L, PRKAR2B, TMEM164, PEAK1, STON2, MPHOSPH8, SRPK1, LMTK2, CNTNAP2, CCDC88A, INTS4, TAOK3, ASCC3, ANAPC16, MBNL1, DOCK8, SGMS1, STRIP1, EPB41,
TAF3, ZNF207, CREB1, TANGO2, EML2, TLK1, CCDC66, IGF2BP2, ARL13B, KARS1, FAM120A, PRELID1, PROS1, TMEM242, APBA2, GAPVD1, SUFU, TATDN1, TBCK, SPG7, CALN1, CDC42, NFRKB, SIMC1, MAP3K4,
MCPH1, LARP4B, TAOK1, UBR5, LIMD1, UBQLN4, ATG7, PTP4A2, NCKAP1, HECTD4, WDR13, TENT4A, TMEM64, RICTOR, STX12, AQR, GLG1, MAPK8IP3, PPM1H, MMS19, TOR1AIP1, SLC11A2, RAP1GAP, AP1S2, MLXIP,
TLE5, DNAJC6, TMEM248, RBM39, GSPT1, RFX2, RORA, UCHL5, CCT8, NF1, HEATR5A, ANKRD26, KIFAP3, MIPEP, AK1, HERC2, DENND4C, ZNF706, NMNAT3, SACM1L, ZNF367, NLRP1, RPS24, PPP4R1, LRP10,
PKM, DPP10, TBL1X, PTEN, SEC11A, RNF138, HDAC8, APLP2, FBXW11, KIAA1958, EDEM3, ESYT2, RNF149, MMS22L, FBH1, STK24, CALB1, DLGAP3, ADAMTS3, TRPM7, TBC1D8, ZBTB44, MAST4, LAMB1, RNF34,
MED23, NUS1, PRKCB, RAB1A, PIGL, ZFYVE28, RASSF3, PKNOX1, SMYD2, RABEP1, VWDE, POC1B, UBE4B, XPO6, FAF1, TMEM38B, MEGF9, STT3B, BBX, MAP4, TCF12, PHACTR2, DCAF6, MSI2, AIG1,
METTL6, BCCIP, CNKSR3, GABRG3, COA1, MTDH, SIRT7, PIK3CA, SEMA3A, GDAP2, LIN52, HERC3, SRPK2, UNC45A, CRY1, CAPZB, TMEM120B, IMMP2L, ZBTB38, ANKIB1, EVI5, SUGP1, DNAAF3, CSTPP1, RPL23A,
ZRANB3, BMPR1A, NKTR, TASOR2, TRAPPC10, GATAD2A, FBXO42, LRIF1, RPS6KC1, CLN8, SPRED2, EIF5B, TCERG1, ZHX3, ORAI2, SPTBN1, PROC, CLEC16A, ADAR, PCNT, KMT2D, TSNAX, ATP6V1H, TMEM135, MAP4K3

Down-regulated or lower (496):
TPR, RPS3, GPBP1, ARID1B, SFTPA2, LIMS1, YME1L1, TIMM17A, SEPTIN11, RBMX, RNF24, XRCC5, PAIP2, LYAR, CDC42BPB, KTN1, TGFB1, SMAP2, PKP4, RBBP8, BCAT1, ITGB3BP, ABHD3, UBC, ZNRF1,
JARID2, NRAS, RSBN1L, GGA2, ESRRB, CTNNB1, PSMB7, ZSWIM8, NR2C2, HBG2, INPP4A, RPL19, ARHGEF7, ERC2, PHC3, TAF2, WAC, CFH, POTEF, CFLAR, UBE2K, SSBP3, JAK1, SUMF2, HSP90AA1,
CDKAL1, ABHD2, CDK6, LNPEP, SET, CELF2, IPO7, RAB11FIP1, NCLN, ZMYND8, RPL30, GFOD1, DTNBP1, RNGTT, DNM1, UXS1, APRT, YDJC, FAM120B, ADGRV1, MFGE8, SHLD1, IQGAP2, TNPO3, SUPT16H,
NUP205, SF3B3, PCM1, PFN1, ATP5MJ, STAT2, FLNA, SESN2, PLCB1, UBE2I, GMDS, XRN1, CPEB1, ARHGAP18, PELI1, CENPP, PRKCSH, ELOVL5, MYLIP, GTF3C2, DCAF7, RHAG, BAZ1A, RPLP1, RPS18,
EIF4EBP2, MGST3, BCOR, DTL, HECTD1, ILRUN, ZDHHC13, KIF15, GLYAT, ARHGAP6, PICALM, SEPTIN9, FN1, BTF3L4, AHNAK, RHCE, RPL14, MIB1, APOE, NRF1, LEPROT, TMBIM6, GFM2, TIMP1, FAF2,
ATAD5, CKAP5, VMP1, UBE3D, ATF6, RPL27A, NRDC, TPST2, KIFC3, ATP5PB, TAC4, HUWE1, DENND1A, ST3GAL3, MRPL30, E2F3, YARS1, UNC13D, ARHGAP24, CDCP1, ARFGEF2, CCDC7, WDPCP, GART, SAMSN1,
MAP3K20, YEATS2, RFWD3, EXOC4, MGAT5, FDPS, ATP2A3, KIF13A, ABCB8, XPO1, SACK1D, MTR, CADM2, FHIT, GRB2, KPNB1, YES1, TOP2A, STXBP5, RCL1, TOP1, RACK1, PRRC2C, NSUN2, NDUFS4,
SYMPK, RHOH, CLNS1A, GOLT1A, TPI1, BICRAL, STX5, ANKRD11, CASP2, MARCHF3, N4BP2L2, KHSRP, CNOT4, P4HA1, PITX1, RCSD1, SPRED1, CABIN1, AHCTF1, SLC25A16, DNAJC5, VCL, PPIB, TXNL4A, KLHL22,
PARD3, SLC5A3, CAP1, PSPC1, CCDC14, BRD7, OSBPL8, AKAP9, FAM178B, TUBA1B, SCFD2, KATNBL1, TRAPPC12, FER, CRKL, CREBBP, DOCK11, KRT8, FCHO2, TNRC18, CRPPA, THEM4, UBXN4, GPCPD1, TANK,
USP3, PIK3C3, TET2, AAK1, RPL7, AVL9, TXNIP, BRD4, EIF1, XRCC6, CXXC5, CPPED1, DDX54, RPLP0, AP1G1, UPF2, SYNRG, ECI1, DNM2, SF3A3, ALG13, TTC3, POLG2, ATG10, ANGPT1,
RPL37A, NOL4L, PHC2, HLTF, CBFA2T2, SGO1, MBD5, PCSK6, STAT5A, RPS2, COPA, TOMM40, ANO6, NUP153, TLN1, LDLR, MAPK14, TMEM63A, PHF3, LONP2, MACF1, ENO1, FANCD2, GAPDH, CLIC1,
ANP32A, MED13L, ADGRE2, SRGAP2, EIF2B3, FOXN2, SS18, AOPEP, EXT1, GMPR, SEC63, ELL, SUPT3H, NCOA7, HNRNPA3, RFC2, ZNF280B, FAM168B, PRDX5, STAT1, HBA1, MUSK, SLC38A9, MKI67, TUBB,
RPL8, ERGIC1, NCAPG2, HDGF, ADAMTS14, MBD4, KDM2A, MRPL13, CARD11, TNFAIP8, SLC2A3, NMU, KDM1A, SMYD3, NRIP1, TRIM28, G3BP1, NUMB, BSG, CYTH3, TRIM24, SLC35D4, STAT3, RINT1, CFAP251,
EEF2, TRIM56, DAPK1, DDOST, UPF3A, SLC25A21, TP53BP2, CHCHD3, HSP90AB1, PHB2, SIK2, PDE3B, PIK3CB, PPP3CA, POLA2, CTSD, NDUFAF6, RPRD2, CASP8AP2, CCNI, DPH5, PPP4R3B, UBR4, NCOA3, VPS72,
GBE1, EIF4G1, MEF2C, VARS1, VPS35L, RPL4, PIK3R4, NUCB1, ZYG11B, TOP6BL, ATAD2, RPL36, ITFG1, KLHDC10, PPP6R2, ZNF496, DSTYK, HERC4, VPS36, HSP90B1, ADCY7, B4GALT5, KCTD3, CSNK1G2, VIM,
MBNL2, TMC6, TGOLN2, ATP5MF, FTH1, ICE1, UIMC1, SBF2, FANCA, NUP214, COX5B, PSMD3, BRCA1, DENND5A, SLC16A1, AP2S1, HSD17B11, YWHAB, VPS13B, CAPZA2, KRIT1, CAPZA1, BLVRB, ZNF175, VPS45,
NALF1, RIPOR3, ABL1, HPCAL1, PTPRA, SACK1H, KDM4B, PRKCA, EPRS1, NDUFB7, PRKD3, UBTF, ZNF148, ADAMTSL4, SEMA4B, AP3B1, CUX1, SCLT1, CLIP2, IPO9, CCDC88C, RPS5, ITPR1, RPS8, QSOX1,
TRIM44, RAB3GAP2, THOC2, GPATCH4, RTN4, RPS28, CNOT10, BAZ2A, RALY, PCDH9, DNAJC17, FBXO17, SREBF2, NEDD4, CSE1L, NIBAN1, PFAS, WWP2, GTF2F1, UBE2L3, LSM2, SPG11, TFCP2, GDNF, MECP2,
CHD4, ACTG1, NFATC3, FBXO34, KRT18, ZFPM2, GLO1, SFPQ, TRIM33, NDC1, LOC112694756, PRKDC, WWC2, KCTD20, NUCKS1, SENP7, MEIS2, XPR1, RSRC1, DYNC2I1, GFPT1, VDAC1, PLIN4, FTL, CENPF,
HSPA5, CANX, POLE2, TAF15, SNX8, ACSL3, BRAF, ATP2A2, RCC1L, PHKB, HIP1, REPS1, SLF2, TSLIG3B, MACC1, TCAIM, DCTN5, DSCC1, LIMK2, RBL1, ZNF292
